Organism: Homo sapiens
Source: Enrichr library LINCS L1000 Chem Pert
Set type: genes differentially expressed after treatment with a drug or compound
Resource: https://clue.io/

Up-regulated or higher (71):
- FOLR1 (folate receptor alpha)
- SLC7A1 (solute carrier family 7 member 1)
- ATF3 (activating transcription factor 3)
- GCLM (glutamate-cysteine ligase modifier subunit)
- PRSS2 (serine protease 2)
- HSPA6 (heat shock protein family A (Hsp70) member 6)
- DNAJB1 (DnaJ heat shock protein family (Hsp40) member B1)
- PPP1R15A (protein phosphatase 1 regulatory subunit 15A)
- ASNS (asparagine synthetase (glutamine-hydrolyzing))
- AARS1 (alanyl-tRNA synthetase 1)
- SLC7A11 (solute carrier family 7 member 11)
- APBB2 (amyloid beta precursor protein binding family B member 2)
- H2BC8 (H2B clustered histone 8)
- HSPB8 (heat shock protein family B (small) member 8)
- CENPE (centromere protein E)
- JMJD6 (jumonji domain containing 6, arginine demethylase and lysine hydroxylase)
- VCAM1 (vascular cell adhesion molecule 1)
- DDIT3 (DNA damage inducible transcript 3)
- CTH (cystathionine gamma-lyase)
- TMEM47 (transmembrane protein 47)
- PLIN2 (perilipin 2)
- MS4A6A (membrane spanning 4-domains A6A)
- HSPA1A (heat shock protein family A (Hsp70) member 1A)
- HOXC6 (homeobox C6)
- HSPA5 (heat shock protein family A (Hsp70) member 5)
- JUN (Jun proto-oncogene, AP-1 transcription factor subunit)
- CD163 (CD163 molecule)
- BEX1 (brain expressed X-linked 1)
- H2BC12 (H2B clustered histone 12)
- HSPA8 (heat shock protein family A (Hsp70) member 8)
- BAG3 (BAG cochaperone 3)
- FUT1 (fucosyltransferase 1 (H blood group))
- UGDH (UDP-glucose 6-dehydrogenase)
- STC2 (stanniocalcin 2)
- RHOB (ras homolog family member B)
- SERPINH1 (serpin family H member 1)
- DNAJB4 (DnaJ heat shock protein family (Hsp40) member B4)
- PTP4A1 (protein tyrosine phosphatase 4A1)
- HERPUD1 (homocysteine inducible ER protein with ubiquitin like domain 1)
- CHAC1 (ChaC glutathione specific gamma-glutamylcyclotransferase 1)
- PMAIP1 (phorbol-12-myristate-13-acetate-induced protein 1)
- PHGDH (phosphoglycerate dehydrogenase)
- IFI27 (interferon alpha inducible protein 27)
- CD14 (CD14 molecule)
- HSPH1 (heat shock protein family H (Hsp110) member 1)
- PSAT1 (phosphoserine aminotransferase 1)
- DDAH1 (dimethylarginine dimethylaminohydrolase 1)
- CHEK2 (checkpoint kinase 2)
- HSP90AA1 (heat shock protein 90 alpha family class A member 1)
- SLC3A2 (solute carrier family 3 member 2)
- CBS (cystathionine beta-synthase)
- TSC22D3 (TSC22 domain family member 3)
- GARS1 (glycyl-tRNA synthetase 1)
- YARS1 (tyrosyl-tRNA synthetase 1)
- IFI6 (interferon alpha inducible protein 6)
- DDIT4 (DNA damage inducible transcript 4)
- ATF4 (activating transcription factor 4)
- IFRD1 (interferon related developmental regulator 1)
- CACYBP (calcyclin binding protein)
- SLC2A3 (solute carrier family 2 member 3)
- HMOX1 (heme oxygenase 1)
- DNAJB9 (DnaJ heat shock protein family (Hsp40) member B9)
- WIF1 (Wnt inhibitory factor 1)
- SHMT2 (serine hydroxymethyltransferase 2)
- HILPDA (hypoxia inducible lipid droplet associated)
- ZNF165 (zinc finger protein 165)
- MARS1 (methionyl-tRNA synthetase 1)
- CHORDC1 (cysteine and histidine rich domain containing 1)
- TARS1 (threonyl-tRNA synthetase 1)
- LAMA3 (laminin subunit alpha 3)
- PLK2 (polo like kinase 2)

Down-regulated or lower (38):
ACP3 ACP6 ACTG2 ADH5 AMD1 ASPH ATP1B3 B3GNT1 BHLHE41 CCL2 CCNE2 CLEC2B CP CXCL9 EMP1 EMP3 GATA2 HES1 HEY1 ID1 ID3 JAG1 MET MYC NFKBIA
NRP1 PERP POU2AF1 RAB4A RBP4 SORL1 SYNE3 TF TLE1 TM4SF1 TNFRSF21 TNS3 TRIM29

Gene list: LJP005 SKBR3 3H-radicicol-10
